CRCGN013_HEPG2_24H:O15
Homo sapiens, Harmonizome dataset Carcinogenome Chemical Perturbation Carcinogenicity Signatures

dieldrin 10.15 um perturbation at 24 h in HEPG2 (Carcinogenome)

Set type: small molecule perturbation
Association: gene-small molecule perturbation associations by differential expression of gene following small molecule perturbation
Measurement: gene expression by L1000 assay

Increased expression (14):
MYLK, SLC27A3, RRS1, SKIC2, EPHA3, CHMP6, EGF, MAPKAPK5, NES, NPDC1, KIF20A, TIAM1, CDC45, CD93

Decreased expression (21):
CNDP2 CCNB2 ZNF586 TNIP1 CDC20 TARBP1 BLCAP TCTN1 DERA FASTKD5 GNAS ADI1 HLA-DMA TXNDC9 SLC7A5 CRELD2 FAIM IARS2 IFRD2 UBE3C WASHC4
